# GSE176093 0 V 1 MINERAL OIL MOUSE

Organism: Mus musculus
Source: Enrichr library RummaGEO DrugPerturbations 2025
Set type: genes differentially expressed after treatment with a drug or compound
Resource: https://rummageo.com/

Up-regulated or higher (608):
Zrsr2, Nme6, Tuba1b, Hmmr, Lyst, Rfc3, Frrs1, Itga6, Anp32b, Bub1b, Bpnt2, Ssr2, Top2a, Odc1, Csrp1, Nuf2, Pck2, Racgap1, Adam15, Lpl, Sipa1l1, Vars1, Fkbp1a, Gdf15, Desi2,
Tead4, Dot1l, Aire, Afp, Cdc20, Tbl2, Arhgap27, Ckap2l, Tagln2, Selenoh, Pdzd7, Cdk1, Mrps26, Or2c1, Zmiz1, Hnrnpa1, Poc1a, Tsku, Nudt5, Gclc, Sparc, Ptbp2, Plk4, Klhdc10, Cfap157,
Naa50, Dab2, Kif2c, Ppp1r14b, Tmem37, Srsf1, Katnb1, Anxa2, Slc25a37, Ippk, Dbn1, Calu, Ccdc34, Tnfrsf12a, Brd8, Tusc3, Nup50, Traip, Ptma, Cdk5rap2, Nup93, Maged2, Zfp583, Tmem109, Parpbp,
Cdkn2c, Il17f, Fancb, Wdr54, Plk1, Scml2, Hpf1, Slc45a4, Prpf38a, Mfap2, Cd63, Cnn1, Cd180, Pin1, Asph, Kntc1, Mad2l1, Anp32e, Smc4, Cfap44, Arhgap11a, Col4a1, Cd200r1, Aspm, Tmem201,
Mcm7, Lig1, Hapln1, Snrpd1, Ccnd1, Dnajc10, Myo10, Jpt1, Smc2, LOC124904660, Mis18bp1, Pea15a, Gng13, Kpnb1, Cdca7l, Actr1b, Col1a1, Atr, Mastl, Slbp, Srxn1, Dbf4, LTO1, Krt8, Lsm2,
Ccnb1, Snrnp25, Arhgef39, Chek1, Myl9, Xpo5, Mettl3, Zdhhc2, Col5a1, Exoc1, Cip2a, Mlec, Anxa3, Psat1, Sapcd2, Zmynd19, Ap1s1, Ptpre, Rrm1, Tceal9, Atrip, Id1, Ndc1, Dtl, Traf2,
Macir, Kif18b, Cenpm, Apoc2, Senp1, Gins3, Pbk, Sh3pxd2b, Ctdspl2, Fbxo5, Abhd10, Cdt1, Alg2, Agfg1, Mmp12, Cbx4, Spdl1, Cenpe, Wdr76, Pcna, Uchl5, Aplf, Txlna, Dut, Melk,
Sfrp4, H1f10, Phf5a, Zfp382, Gpr176, Lmnb2, Map4k4, Psph, Bex3, Ska1, Cerk, Pif1, Fam81a, Txndc5, Lox, Rab3il1, Hmgb2, Rbm14, Jun, Patl1, Lrrc17, Prom1, Dck, Scube1, Rhno1,
Spc24, Zgrf1, Ly6d, Wnk1, Hnrnpa2b1, Aurkb, Mre11a, Ccnf, Mettl23, Ptgr1, Lrrc40, Ncapg, Tcof1, Cycs, Gps1, Lrp8, Knstrn, Akr1b1, Cenph, Scn8a, Cdc25b, Tes, Clasp1, Bub3, Ube2c,
Tk1, Bcor, Eml4, Rcc2, Slc16a1, Sfrp1, Col1a2, Kdm4b, Cks1b, Hao1, Nid1, Mtfr2, Taf1, Septin11, Erlin2, Ammecr1, Kmt5a, Ccna2, Med14, Rfc2, Clvs1, Gnb1, Lcorl, Nans, Coq8b,
Pdgfa, Dhfr, Arcn1, Ppard, G2e3, Cox6b2, Ubtf, Snrpf, Sgo1, Arhgef6, Elovl1, Hmgn2, Khsrp, Srsf9, Ywhaz, Hras, Mki67, Rtn3, Col8a1, Pde6g, Sema3f, Nts, Ncapd3, Atp2b2, Fus,
Postn, Col3a1, Saxo6, Ostn, Spag5, Serpinb10, Paqr4, Rnaseh2b, Pmch, Ercc6l, Shc2, Trip13, Txndc16, Ado, Ednrb, Ect2, Tinf2, Nptxr, Slc1a4, Fzr1, Ncaph, Lgals3, Tjp2, Nsd2, Hat1,
Ccdc167, Ergic1, Cep55, Uhrf1, Ehd2, Ulbp1, Rhoc, Tcaf1, Kcmf1, Reep5, Hnrnpab, Nup85, Alg8, Nop58, Plaur, Gins2, Mgat2, Ncam2, Rint1, Pde12, Tbcel, Tyms, Vcan, Cmc2, Xpo1,
Itgb3bp, Tpx2, Tagln, Mcm3, Arln, Gm2a, Ywhah, Zfp410, Aurka, Gale, Armcx3, Cenpa, Eif4e, Clec7a, H2ax, Slc7a11, Ilf2, Calm3, Topbp1, Phlda3, E2f1, Katnbl1, Dock6, Adarb2, Angptl8,
Akap5, Ccne1, Gldn, Birc5, Bub1, Cenpw, Nek2, Iqgap3, Dnah11, Gpnmb, Dlgap5, Calm2, Cbx5, Mybl2, S100g, Rnf26, Tmem167, Suv39h2, Nup205, Zc3hav1l, S100a11, Ccr3, Sorbs2, KIF4A, Pnpla5,
N4bp1, Cdca2, Phlda2, Rad51c, Neurl1b, Hjurp, Dtymk, Ccdc18, Plcd3, Atp23, Kctd9, Fabp4, Mapk1ip1l, Gbx2, Cops3, Pold1, Dnajc9, E2f2, Mtap, Pclaf, Arl5c, Cep20, Gcn1, Hells, Ranbp1,
Kif20a, Tomm22, Plxna3, Lmnb1, Thop1, Atf3, Gins4, Rrm2, Ube2s, Pbdc1, Orc6, Smtn, Rangap1, Kif11, Myc, Haus6, Apoa4, Dppa3, Srsf3, Nudcd2, Rccd1, Dpy19l3, Cenps, Kif22, Zc3h15,
Kif14, Nipa1, Rnf126, Ccdc183, Chka, Slamf1, Vkorc1l1, Gpx7, Fsbp, Pspc1, Tubb4a, Atad2, Sf3a1, Cdca3, Cimip2a, Icosl, Tead2, Tpm1, DEFB136, Tmpo, Mcm4, Depdc1a, Prr11, Usp43, Knl1,
Lgals1, Pmm1, Diaph3, Fam110a, Haus8, Lmo4, Map4, Atpsckmt, Vrk1, Mapre1, Ddit4l, Ifrd1, Rpa2, Pierce1, Rnf121, H2az1, Maged1, Ska2, Stmn1, Hirip3, Pgp, Kif20b, Mpp1, Dynll1, Cnot9, Foxm1,
Ncapg2, Rbm28, Kcnmb1, Fblim1, Oip5, Map4k1, Gtse1, Efcab11, Bzw1, Stk39, Ezh2, Ccnb2, Asf1b, Mcph1, Tom1l2, Mcm5, Lsm3, Cdkn3, Morf4l2, Acta2, Spc25, Sec23ip, Nolc1, Shld2, Rad51ap1,
Zeb1, Nrg1, Ints14, Cenpf, Kif18a, Fancd2, Rad21, Anxa5, Lmna, Terf1, Nusap1, Pde7a, Myh11, Cse1l, Anln, Gypc, SGO2, G3bp1, Pmf1, Stt3b, Purb, Fkbp10, Pik3r3, Tmem209, Tcf19,
Alyref, Gosr2, Lclat1, Gas2l3, Hspa13, Cdc6, Dph3, Cyp39a1, Tubb4b, Palb2, Flvcr1, Mark2, Ddx39a, Cdhr2, Nav2, Srsf10, Ndufaf4, Fignl1, Trim59, Rmi2, Tacc3, Prim1, Lrrc59, Rcn1, Cadm1,
Fmo5, Olfml2b, Mthfd2, Hmcn2, Ankrd9, Bora, Dnah14, Ctsd, Pou4f1, Myef2, Plxnb1, Mmp13, Ssr1, Sack1d, Ckap2, Tubb6, Fxn, Pdlim7, Mcm2, Gpr153, Depdc1b, Serpinh1, Itga5, Hmgn1, St6galnac4,
Pdap1, Mms22l, Ranbp3, Nucks1, Srsf7, Bco1, Hsp90aa1, Cnot6, Hsf2bp, Grk2, Ddx11, Zscan30, Psrc1, Anapc5, Esco2, Nsl1, Tipin, Txndc12, Vangl1, Wdr62, Ckap5, Rpa1, Zc3h7a, Arpc4, Chtf18,
Wdr47, Pgd, Mcm6, Hmgb1, Flna, Ash2l, Tuba8

Down-regulated or lower (608):
Fbxl20 Immp2l Serpina6 Trappc12 Ndrg2 Phyhd1 Sla2 Mia2 S100a8 Pnpo Tmem267 Sec14l2 Fga Gas6 Sdc4 Fcgrt Esrrg Hacl1 Dhrs3 H6pd Ypel3 Wdtc1 Zmym2 Prodh Dmtf1
Asic5 Magix Tapt1 Slc22a5 Tmem106b Pck1 Masp2 Septin3 Wdr45 H3c13 Grpel1 Mat1a Wdsub1 Adprm Aldh9a1 Cept1 Angptl6 Cnga1 Serpinf1 Svip Irak4 Micos13 Pnpla8 Hsdl2 Amigo2
Pigr Gcdh Cfb Reep6 Slc22a7 Slc25a25 Ahr Snw1 Pank1 Apoc1 Rcan2 Clpx Aldh2 Ell2 Suclg2 Naprt Hspb8 Nudt12 Psen2 Hp Ech1 Ninj1 Slc10a1 Vps13d Zfp655
Slc27a2 Txnip Clmn Ppm1a Cirsr Gltpd2 Gucd1 Sltm Zfp639 Slc39a8 Arrdc4 Rmnd5a Akr1d1 Got1 Glt1d1 Ypel5 Gck B3galt1 Edf1 Hal S100a9 Ghrl Scp2 Rnf13 Ddi2
Agxt Stradb Cimip3 Rmc1 Alas2 Plxnb2 Sardh Slc15a5 Mefv Rgn Glb1l Igfbp4 Mtg2 Tmem33 Fpr1 Tmem254 Tcp11l2 Rapgef4 Mgst1 Lcat Slc4a4 Gatb B2m Ttpa Rad51b
Or10j5 Serping1 Saa4 Gpx1 Prdx5 Fgg Aqp9 Tubgcp6 Tmem268 Ndufv3 Eif4b Tbc1d17 Gstz1 Itm2b Nadk2 Ildr2 Fam169a Dhdh Vipr1 Rnase4 Hikeshi Cfp Slc46a1 Crip2 Hsd3b7
Ccs Sod2 Rab18 Ei24 Amdhd1 Rpl3 Cnnm3 Tdo2 Nrp1 Cables1 Oat Sos1 Acbd5 Aldh7a1 Gstk1 Cpne8 Decr1 Lcn2 Nnmt Fdft1 Por Pcca Gsto1 Rcl1 Adamdec1
Ccdc28a Man1a Mcfd2 Mafk Fetub Il1rap Hykk Cdhr5 Aadat Cmtm8 Neb Sds Oaf Rdh5 Osbpl9 Slc8b1 Blvrb Acss3 Atp11c Adipor2 Lamp2 Hgd Pnp Gabarapl1 Kdsr
Hpx Tmt1b Psme1 Slc38a3 Slc17a2 Baat Lgals8 Park7 Fgl1 Kif1b Zfand2b Cebpd Zfand6 Batf2 Mocs2 Prdx1 Lbp Kcnn2 Pllp Ndufb2 RNASET2 Slco2b1 Acox1 Sec22a Cradd
F7 Hoga1 Npr2 Map1lc3b Sec61a1 Irf7 Tmem205 Pm20d1 Cth Trh F10 Echdc2 Hebp1 Abcc3 Glo1 Ip6k2 Cox7b Atosa Chi3l1 Lipc Dpyd Ca8 Ncoa4 Pnma8c Hsd17b4
Coq9 Fbxo21 Aldh1l1 Gatd3a Creb3l3 Ldhd Mtnr1b Adck2 Asl Mtus1 Lin7a Anp32a Slc25a42 KIAA0040 Slc27a5 Ephx2 Cpq Tlcd4 Aspdh Hrg Pomp Clec4f Cpn2 Nek5 Enpp1
Cyp2e1 Plekha6 Glul Atg3 Plac9 Pex7 Pon1 Klf9 Serinc1 Sdhaf3 Slc6a4 Rarres2 Arvcf Cox6c Ric8a Wdr44 Aldob Adck5 Adh5 Ccdc142 Ppdpf SLC35E2B Prlr Mpv17l Mdh1
Mixl1 Bri3 Nxpe2 Atad1 Lpcat2 Acot12 Mccc1 Hc Ecm1 Apoa5 Hgfac Ubxn1 Zfyve1 Apoa2 Aadac Cyp7b1 Slc31a1 Igf1 Azgp1 Camkk2 Creb3 Rsrp1 Erbb3 C6 Tfr2
Arhgef12 Rnf167 Mmd Rbmxl2 Ormdl3 Syde1 Cnpy2 Acadsb Ctsh Cdc50a Cdo1 Osbpl1a Apoh Ndfip1 Bmf Ang Dnase1l3 Hdac6 Itih1 Pnrc1 Myorg Gpm6a Vwce Bnip3 Rdh16
Irf3 Slc38a4 Nars2 Steap4 Rfx4 Slc16a2 Igbp1 Adhfe1 Lap3 Upp2 Aif1 Apcs Fggy Cabyr Hapstr1 Stard5 Slc25a26 Cfh Lhpp Hmgcs2 Sema3c Kynu Fdx1 Spata13 Cd302
Hpd Srgap3 Cib3 Grem2 Pnpla2 Mmut Coq8a Col18a1 Zhx3 B3gnt8 Sycp3 Sema3d Ahcy Srr Etnppl Ncmap Ddx59 Spns3 Nhsl3 Ube2h Chmp1b Sqstm1 Ugt3a1 Cxcl12 Skp1
Klhdc1 Plin5 G6pc1 Sugct Cd1d1 Msrb1 Nr1h4 Mrps5 Pex12 Pgrmc1 Ube2b Ggnbp2 Echdc3 Nfasc Tfb2m Ccdc152 Eps8l2 Gjb2 Bphl Il4ra Apoe Dcxr Dpm1 Mrpl36 Oxld1
Gnmt Paqr9 Bbox1 Susd4 Ptgds Txnrd3 C8g Hint2 Gcgr Arap1 Il15ra Pid1 Stat3 Ly6e Dct Deptor Fah Ctsa Dcdc2a Tmem59 Saraf Nlrp12 Sirt2 Ttll10 Crebrf
Fitm1 Nit2 Pex11b Il16 Acsm5 Sucla2 Psmb8 Dmgdh Haao Plbd1 Acad8 SLCO1B3 Rnf125 Trappc6a Bhmt2 Lrp1 Osbpl5 Plet1 pc Ubr3 H2ac19 Grpel2 Ap1ar Dap S100a1
Csrp3 Slc25a47 Shpk Pcmtd1 Cnppd1 Tifa Supt4a Btd Erap1 Gne Batf Yipf4 Mrps24 Arrdc3 Gpc4 Fpgs Spic Insr Mrpl15 Psma2 Ndufa7 Pink1 Ulk2 Tmem19 Lypla1
Crot Hmgcs1 Otc Flcn Plxdc1 Il6ra Elovl3 Ccndbp1 Slc1a2 Macrod1 Eci1 Snx14 Rras Bnip3l Dlec1 Ctso Tmem163 Agxt2 Vcp Mgp Fmc1 Arhgap29 Ubl3 Rb1cc1 Cfap68
Enho Serpinc1 Agt Ctsc Qsox1 Ormdl2 Smim19 Rhbg Aass Acsm1 Lpgat1 Tafa2 Tgfbr3l Adtrp Mfsd2a Angptl4 N4bp2 Dpys Atg5 Aldoc Junb Dcun1d1 Acvr2b Ppm1l Cacna1d
Ucn Pdia5 Cyp27a1 Psma1 Mip Slc39a14 Eppk1 Rd3 F9 Dag1 Apbb1 Plcxd2 Gpcpd1 Lims2 Sarm1 Tmem126b Tprkb Slc49a4 Hbp1 Bhmt Mettl27 CES3 Gclm Snapc5 Mocos
Prpf6 Lgr4 Slc16a10 Enpep Slc25a32 Cpb2 Itfg1 Rxylt1 Dram2 Pxmp4 Prr15l Fas Prkd3 Vkorc1 F12 Tut7 Oplah Sdc2 Eri2 Slc22a3 Cyp8b1 Upb1 Pcolce2 Hfe Vtn
Il13ra1 Ndufs7 Cib2 Klrk1 C8b Brap Hectd2 Ube2r2

Study: GSE176093
